# GPR128 knockdown 96h HA1E

Organism: Homo sapiens
Source: Enrichr library L1000 Kinase and GPCR Perturbations
Set type: genes differentially expressed after knockdown, knockout, mutation or overexpression of the named gene
Resource: https://clue.io/

Up-regulated or higher (300):
SPIDR, MGC4859, ATF5, CEP250, ADGRB3, MROH7, NR6A1, NFASC, RSAD2, EPHA3, GADD45GIP1, FBXO22, MCC, GPR88, SAP30L-AS1, GYS2, DRC11, NEK9, HR44, ATXN3, MUC7, HOXB8, EFHC2, H2BC11, ADAMTS20,
ARHGDIA, ABL2, NTN3, ATXN2L, BTF3P11, PDHA2, TP53BP1, R3HCC1L, PHACTR2, QKI, ATP4B, HSP90B1, NPPB, CTAGE1, POLL, SIGLEC8, BLK, LIG3, ZKSCAN4, OR7C1, FNDC11, EYA3, CFAP46, LINC00588, EEA1,
CEP104, DDX21, CYP2D6, HAO1, LOC100287590, KPNA5, FAM124B, DELEC1, PLA2R1, PDX1, INPP4A, RAB35, RXFP3, AURKB, ID2, TTLL1, TDRKH, PNLIPRP2, KRT35, PPP5C, PTEN, LIN37, PCDHGA8, ADGRB2, DLGAP1,
STX17, CEP97, PCDHGC3, CYP2C8, NAB2, SLC6A2, MAGEC3, ZNF391, CHST7, KDELR1, RPAP3, BPNT1, PPARG, OPRL1, TRIM15, EPO, TRAIP, LRRC8B, RNF186, POLH, OPA3, CGA, MLLT10, SEMA3B, HES1,
IFNA1, AKIRIN2-AS1, BCL7A, POLG2, AFAP1, LOC100287483, LOC100130354, DGUOK, PDCD6IP, ZBTB7C, FH, GTPBP10, SPACA1, MYO9A, SIX3, IL12RB1, PCDHA2, RLN2, MLNR, SYNE2, CFAP43, KNL1, H4C6, PPARA, SMIM2,
VAX2, SACK1E, EXOC6B, RRAS, GJA5, CBARP, LOC145678, H2AC11, DNAI4, H2AC4, SPINT3, CRACDL, CHRNA4, KCNK13, NACA2, KCNE1, HOXA7, NAP1L2, DTNB, INPP5B, KLHL11, SPA17, FLT1, TRIP11, PTCH1,
CNNM2, NMBR, CTPS2, OTUD7B, PPY, LOC257152, ZNF205-AS1, ELSPBP1, LOC57399, ZNF787, RASA3, PIP4K2B, WARS1, FAM215A, ADGRV1, RASAL2, HOXD12, CRLF3, HES2, PGAP4, SMARCB1, CDK1, CDH10, SHH, GLRB,
CDY1, NUP153, FRMPD1, AP5Z1, MAPK8IP1, HCG4B, NEK1, CHMP5, AP4E1, ZNF214, ASCL2, LINC00472, RAD21L1, GPX5, AVPR1A, OR2F2, ZBTB6, SLC25A30, CSTF2T, TEX15, TMEM120B, RASA2, SPO11, ZFR, PBRM1,
KEAP1, PKNOX1, OR10H2, PCSK6, FOS, CDK17, NDUFAF5, AGMAT, ARB2A, SLC25A14, MOB3B, IL1RAPL2, ZBTB25, ACP1, FAM13C, RPA1, FRAS1, KCNJ6, RBM28, GAGE1, KIF25-AS1, CBLIF, PPM1D, PPAN, FAM224A,
TNN, FBXW4, GUF1, NEU2, SP3P, NYX, CNGA3, ACOT11, LOC100127886, C5AR2, CELA2B, UGGT1, ZNF80, SEMA6D, NBEA, BRD7, FCN2, NBR2, PCDHGB6, APOO, PCNX1, ZC3H14, MCM4, RADX, CCDC88C,
HNRNPA3P1, WNT2B, RAB3GAP2, GPR75, SLC4A7, ENOX2, SNHG20, MYB, SOX2, KLF11, GOLGA6A, ATP2B3, SPATA6L, COL4A3, GHR, NRIP2, MAST2, RIOK2, AGPAT4, UBXN1, USP27X, C14ORF56, SUPT20H, MYO7B, PEX5L,
MCTP1, H2BC13, DHODH, EDDM3A, DMC1, IFNA5, MLLT1, BCO1, ZC2HC1C, SPATA31F2P, FOSL1, WAC, FLJ11710, HTN1, GRTP1, EPS8L1, EDC3, CPLANE1, MLL4, IFNA2, FOXJ1, PTPN1, KIF24, IFNW1, DROSHA

Down-regulated or lower (300):
PBXIP1, ELAVL3, CEACAM4, ELP6, PHF2, CNOT8, TWF2, CDX2, PLEKHA5, CACTIN, CHRM4, TRBC2, NUP93, MTMR3, PPP2R5B, SLCO1B1, DOLPP1, CIAO1, SEC24C, GPD1, PRUNE2, NCR3, ATG2A, INTS15, TTC38,
FGF6, NAGPA, KAZALD1, KLHL12, PPP6R1, TBX6, CFAP74, IGHG1, ANGPTL3, F11, AMELY, KIAA0485, ASAP3, PHF24, MRAS, ZNF197, PRLH, CHAT, CHRM5, RRP1B, OR1D2, RREB1, IL3, CDH22, ADAM30,
MXI1, DHX38, RNF208, LOC79999, ADAM20, PHLDB1, DPY19L1P1, MYO1C, ZWINT, HFE, PACC1, ALG12, ZMPSTE24, PVT1, GDF5, COMMD9, DNMT1, LRRFIP2, SLC23A2, DBN1, HMHB1, LBR, DNM2, SEMA6C, FGFR4,
MDH1, ODF1, HTR3B, USP5, RHCE, SIRPB1, LORICRIN, GRM4, RNH1, TOR1A, TCP11, EHMT1, EVA1B, ZSWIM1, UNC45A, FAM53C, MTNR1B, DRICH1, C6orf120, VSIG10, B4GALT7, AIF1, DUSP13B, TLCD3A, PAIP1,
LMAN1L, LUZP4, GPR45, CD6, LOC254896, RDH8, LINC01963, GRIP2, EMC3, FASLG, ZC4H2, SLC30A5, EIF5, FASTK, FAM76A, SVIL, SLC25A44, CD1C, ZNF646, FKSG49, ZIC4, FBRS, SREK1, FDFT1, MADCAM1,
SSX2IP, WAS, ACAP2, TGFBI, DCAF11, KIF15, CARD14, PHF7, ADAM2, LOC730227, MED31, RPS28, TNK1, RPS23, QPCT, DMWD, CTSW, DLL3, NOS1, CEMIP2, LRRC49, LOC100506571, EDA, PTCH2, MOS,
FEV, NPPA, SLC9A7, SLC49A3, ZNRF4, IPO4, TAOK1, MRPL48, AMBN, KIR3DL3, ALOXE3, CPSF1, ZFC3H1, PIN1P1, ZNF35, CDKN2B, TMT1A, TRIM58, TRHR, CACNG1, GPR31, BIN3-IT1, SLC22A6, LENEP, ZKSCAN3,
EBNA1BP2, AOC4P, OR5I1, TIAM1, GRIA1, TTLL3, GMNN, CCDC57, LINC02249, OTUD4, POU6F1, RABIF, SH3BP1, WNT8B, RO60, CBL, LOC157627, PROC, TXNRD1, BCL10, GPR50, CENPN, CAPN11, PDE1B, CRY2,
ATOSB, BAZ2B, ACTG2, AQP2, CORT, EGF, CNNM3, PTOV1, SEC22A, AQP9, CYP19A1, PLAC4, TBL1Y, LTBP2, TRIM62, MGAT3, HECW1, OR2H1, SLC5A5, DUSP3, CST8, MBD3, KRT36, DDX47, GNAI2,
THAP3, ONECUT1, TEX13B, CFAP410, ACP3, ADAM22, CYP2C19, BDNF, CASR, TMSB15B, SCUBE3, KLC1, PRKG2, SDC1, ZSCAN32, KIF5A, TBKBP1, DHDDS, PPID, ADM, REEP2, PSMD9, KLHL18, DCAF8, CDK13,
EML3, KCNMB2, FKTN, MYL9, MFF, TRPV5, CDC6, ZNF408, UPK3A, ODAD2, ATP2B4, SGTA, KIR3DX1, PRR34, GSN-AS1, RMND5B, UPF2, SSX3, RFPL3, NRBP1, TTC21B, ALKBH4, LSS, TSPY1, SHPK,
GABRB2, KDM4D, HSPA1L, MICA, GSTT4, IQSEC2, EDAR, MS4A5, ACAD10, CDK5R1, KLF1, ELAC1, ZNF212, GJA1, VAV3, KLF3-AS1, TM9SF1, CACNA2D3, SOX15, TYRO3, MALT1, HTR6, KRT37, ADIPOR1, GJB3
